tyloxapol
Homo sapiens, DSigDB

Evidence: expression signature from Connectivity Map microarrays

Down in HL60 cells (1):
PHLDA1

Down in PC3 cells (2):
- APP (amyloid beta precursor protein)
- TAF15 (TATA-box binding protein associated factor 15)

Up in PC3 cells (1):
- DSC2 (desmocollin 2)
